# CPC008 HCC515 6H-ncgc00167098-01-10.0

Organism: Homo sapiens
Source: Enrichr library LINCS L1000 Chem Pert
Set type: genes differentially expressed after treatment with a drug or compound
Resource: https://clue.io/

Up-regulated or higher (79):
- ACAA2 (acetyl-CoA acyltransferase 2)
- AK2 (adenylate kinase 2)
- ALOX5AP (arachidonate 5-lipoxygenase activating protein)
- AOX1 (aldehyde oxidase 1)
- APMAP (adipocyte plasma membrane associated protein)
- ARHGEF3 (Rho guanine nucleotide exchange factor 3)
- ARID4B (AT-rich interaction domain 4B)
- ASPN (asporin)
- ATP1B1 (ATPase Na+/K+ transporting subunit beta 1)
- ATP2C1 (ATPase secretory pathway Ca2+ transporting 1)
- BHLHE40 (basic helix-loop-helix family member e40)
- BICD2 (BICD cargo adaptor 2)
- CAD (carbamoyl-phosphate synthetase 2, aspartate transcarbamylase, and dihydroorotase)
- CAMK2B (calcium/calmodulin dependent protein kinase II beta)
- CAPN10 (calpain 10)
- CAV1 (caveolin 1)
- CAV2 (caveolin 2)
- CCDC106 (coiled-coil domain containing 106)
- CCHCR1 (coiled-coil alpha-helical rod protein 1)
- CCKAR (cholecystokinin A receptor)
- CEP76 (centrosomal protein 76)
- CHM (CHM Rab escort protein)
- CMAS (cytidine monophosphate N-acetylneuraminic acid synthetase)
- CPD (carboxypeptidase D)
- CRBN (cereblon)
- CRTAP (cartilage associated protein)
- DDX31 (DEAD-box helicase 31)
- DNAJB4 (DnaJ heat shock protein family (Hsp40) member B4)
- DNMT1 (DNA methyltransferase 1)
- DUSP6 (dual specificity phosphatase 6)
- EID1 (EP300 interacting inhibitor of differentiation 1)
- ESYT1 (extended synaptotagmin 1)
- FLNA (filamin A)
- GABPB1 (GA binding protein transcription factor subunit beta 1)
- GCLC (glutamate-cysteine ligase catalytic subunit)
- HACL2 (2-hydroxyacyl-CoA lyase 2)
- HLA-DRA (major histocompatibility complex, class II, DR alpha)
- HLF (HLF transcription factor, PAR bZIP family member)
- HOMER2 (homer scaffold protein 2)
- HUNK (hormonally up-regulated Neu-associated kinase)
- HUS1 (HUS1 checkpoint clamp component)
- INF2 (inverted formin 2)
- ING1 (inhibitor of growth family member 1)
- ITCH (itchy E3 ubiquitin protein ligase)
- KCNMA1 (potassium calcium-activated channel subfamily M alpha 1)
- KDM4A (lysine demethylase 4A)
- KDM4B (lysine demethylase 4B)
- LAP3 (leucine aminopeptidase 3)
- LHX1 (LIM homeobox 1)
- MAPKBP1 (mitogen-activated protein kinase binding protein 1)
- MARS1 (methionyl-tRNA synthetase 1)
- MEST (mesoderm specific transcript)
- MLEC (malectin)
- MLN (motilin)
- MTMR1 (myotubularin related protein 1)
- NALF2 (NALCN channel auxiliary factor 2)
- NEUROG3 (neurogenin 3)
- NTRK2 (neurotrophic receptor tyrosine kinase 2)
- PHKA1 (phosphorylase kinase regulatory subunit alpha 1)
- PHKB (phosphorylase kinase regulatory subunit beta)
- PRPF18 (pre-mRNA processing factor 18)
- RRP1B (ribosomal RNA processing 1B)
- SEC23A (SEC23 homolog A, COPII component)
- SFRP1 (secreted frizzled related protein 1)
- SIGLEC8 (sialic acid binding Ig like lectin 8)
- SPICE1 (spindle and centriole associated protein 1)
- SYNRG (synergin gamma)
- TAF4 (TATA-box binding protein associated factor 4)
- TAPBPL (TAP binding protein like)
- TBC1D1 (TBC1 domain family member 1)
- TCF21 (transcription factor 21)
- TGFB2 (transforming growth factor beta 2)
- USP15 (ubiquitin specific peptidase 15)
- VEGFA (vascular endothelial growth factor A)
- ZNF132 (zinc finger protein 132)
- ZNF329 (zinc finger protein 329)
- ZNF512B (zinc finger protein 512B)
- ZNF821 (zinc finger protein 821)
- ZNF83 (zinc finger protein 83)

Down-regulated or lower (32):
- ABCC6 (ATP binding cassette subfamily C member 6)
- BAHD1 (bromo adjacent homology domain containing 1)
- SEC61A2 (SEC61 translocon subunit alpha 2)
- MAP3K12 (mitogen-activated protein kinase kinase kinase 12)
- ATP6V0A2 (ATPase H+ transporting V0 subunit a2)
- CIB2 (calcium and integrin binding family member 2)
- AMZ2 (archaelysin family metallopeptidase 2)
- HADHA (hydroxyacyl-CoA dehydrogenase trifunctional multienzyme complex subunit alpha)
- AMPD1 (adenosine monophosphate deaminase 1)
- ADCK2 (aarF domain containing kinase 2)
- SNTB2 (syntrophin beta 2)
- ELSPBP1 (epididymal sperm binding protein 1)
- CPEB3 (cytoplasmic polyadenylation element binding protein 3)
- CCKBR (cholecystokinin B receptor)
- AMPD2 (adenosine monophosphate deaminase 2)
- DPY19L2P2 (DPY19L2 pseudogene 2)
- WDR26 (WD repeat domain 26)
- BMP2K (BMP2 inducible kinase)
- DHRS2 (dehydrogenase/reductase 2)
- AHCYL2 (adenosylhomocysteinase like 2)
- ADGRB1 (adhesion G protein-coupled receptor B1)
- CEP135 (centrosomal protein 135)
- RNMT (RNA guanine-7 methyltransferase)
- CDC42 (cell division cycle 42)
- PGRMC1 (progesterone receptor membrane component 1)
- ZC2HC1C (zinc finger C2HC-type containing 1C)
- CAPRIN1 (cell cycle associated protein 1)
- EYA2 (EYA transcriptional coactivator and phosphatase 2)
- ADGRB3 (adhesion G protein-coupled receptor B3)
- CHKA (choline kinase alpha)
- PAGR1 (PAXIP1 associated glutamate rich protein 1)
- ABCC8 (ATP binding cassette subfamily C member 8)
